Gene set: Genes Down-Regulated In Influence Of REST Knock Down On Expression In HdhQ109 HD Mice GSE42107
Species: Homo sapiens
Database: Enrichr library HDSigDB Human 2021
Study: GSE42107
Set type: gene signatures collected for Huntington's disease research
Resource: https://www.hdinhd.org/

Genes (112):
ADCY3 ADCY8 AMOTL2 AP1S3 AP3B2 ASTN1 ATP7B BGLAP CD14 CDK6 CDKL2 CHTF8 COPE CRAMP1 DCT DCUN1D2 DDN DDX6 DEDD2 DERPC DEUP1 DNAJC28 DPPA4 DRD3 EIPR1
ERC1 ERC2 ESS2 FAM161A FAM234A FBXO32 FBXO42 FCGR2A FCGR2B FCGR2C FIGNL1 FOXD3 GAK GLMN GPR37L1 HES7 HLCS HMX1 HOMER1 HS3ST3A1 HS3ST3B1 HSD11B1 IGSF3 KAT2B KIAA0319L
KLHDC2 KSR2 LDLRAP1 LMNA LPAR6 LRCH1 LRRFIP1 MAGEB1 MAGEB2 MAGEB4 MAGEB6 MAGEB6B MDP1 MGARP MLF2 MTA2 MUC1 NOL7 OLIG1 OR4X2 OR6C76 OSTM1 PACSIN3 PI4K2B PICK1
PMAIP1 POLR2C PPP1R7 PRKAG1 PRMT8 PSMD11 PSMD8 PTGDR2 RAB34 RAB5A RANBP3L RAP1B RAP1BL RESF1 RPIA RRAGC SACK1H SEMA3C SLC25A3 SLIRP SNX13 STAT4 SVOP SWSAP1 TIRAP
TMC1 TMEM129 TRIM62 TRNAU1AP TUT7 USHBP1 UXT VAMP3 WDR45 ZC3HAV1 ZFP36L2 ZMYND8
